Organism: Homo sapiens
Source: Harmonizome dataset Tahoe Therapeutics Tahoe 100M Perturbation Atlas
Set type: drug perturbation
Association: gene-drug perturbation associations by differential expression of gene following drug perturbation
Measurement: gene expression by RNA-seq

Increased expression (100):
GPRC5A VIM TXNRD1 RAI1 HSP90B1 ERRFI1 PABPC1 HSP90AB1 CANX TM4SF1 SLC4A7 LDHA EZR EEF2 MACF1 IGF2BP3 SRGAP1 SMURF2 APP BCAR3 AHNAK UAP1 CENPF KTN1 SLC38A2
ASAP1 PHLDA1 RPL3 PTPN12 EREG MKI67 EMP1 RERE IGF2BP2 MINDY2 YWHAQ ARHGAP5 TMEM41B GCLM ASAP2 PLK2 TRIP12 CEP170 P4HA1 SLC20A1 ITGB1 ACTR2 HDLBP UACA WWTR1
USP34 SET ATP2B4 YBX3 MT1X TOP2A CSDE1 KMT2E SEC24A TTC3 LMAN1 DPYSL2 RGS4 ADAM17 RTN4 KHDRBS1 P4HB PGK1 ERBIN ERO1A KPNA4 ANTXR2 BNIP3L CSNK1A1 TOP1
DNAJB6 XPO1 TPM4 ANGPTL4 SDCCAG8 PRKRIP1 NCAPD2 MBNL2 POM121 WDR26 PRKDC ARHGAP29 RUNX1 CRIM1 PCBP2 ADGRG6 MAP3K14 YWHAZ TFPI ARL6IP1 GIGYF2 FXR1 DSCAM ANKRD17 CAPN2

Decreased expression (100):
- TP63 (tumor protein p63)
- TMSB10 (thymosin beta 10)
- HLA-B (major histocompatibility complex, class I, B)
- RPL35A (ribosomal protein L35a)
- NFAT5 (nuclear factor of activated T cells 5)
- CADM2 (cell adhesion molecule 2)
- TPT1 (tumor protein, translationally-controlled 1)
- IMMP2L (inner mitochondrial membrane peptidase subunit 2)
- PTMA (prothymosin alpha)
- SP100 (SP100 nuclear body protein)
- LRRC49 (leucine rich repeat containing 49)
- PARP14 (poly(ADP-ribose) polymerase family member 14)
- RAD51B (RAD51 paralog B)
- PRELID2 (PRELI domain containing 2)
- RASSF8 (Ras association domain family member 8)
- ZDHHC14 (zDHHC palmitoyltransferase 14)
- WARS1 (tryptophanyl-tRNA synthetase 1)
- RPS8 (ribosomal protein S8)
- RPL26 (ribosomal protein L26)
- RIGI (RNA sensor RIG-I)
- RPS19 (ribosomal protein S19)
- RPL31 (ribosomal protein L31)
- RPL12 (ribosomal protein L12)
- RPL37A (ribosomal protein L37a)
- STAT1 (signal transducer and activator of transcription 1)
- RNF213 (ring finger protein 213)
- TNS3 (tensin 3)
- GBE1 (1,4-alpha-glucan branching enzyme 1)
- RPL38 (ribosomal protein L38)
- FTL (ferritin light chain)
- RPLP1 (ribosomal protein lateral stalk subunit P1)
- RPL36 (ribosomal protein L36)
- NEK10 (NIMA related kinase 10)
- DPH6 (diphthamine biosynthesis 6)
- GNGT1 (G protein subunit gamma transducin 1)
- RPS12 (ribosomal protein S12)
- IFIH1 (interferon induced with helicase C domain 1)
- RPLP2 (ribosomal protein lateral stalk subunit P2)
- ZC3HAV1 (zinc finger CCCH-type containing, antiviral 1)
- DST (dystonin)
- RPS6 (ribosomal protein S6)
- RPL23 (ribosomal protein L23)
- RPL28 (ribosomal protein L28)
- RPL36A (ribosomal protein L36a)
- RPL34 (ribosomal protein L34)
- PLSCR1 (phospholipid scramblase 1)
- RPS24 (ribosomal protein S24)
- RPS29 (ribosomal protein S29)
- RPL37 (ribosomal protein L37)
- RPL35 (ribosomal protein L35)
- B2M (beta-2-microglobulin)
- IFIT3 (interferon induced protein with tetratricopeptide repeats 3)
- RPS10 (ribosomal protein S10)
- EFNA5 (ephrin A5)
- SLC25A37 (solute carrier family 25 member 37)
- INTS6 (integrator complex subunit 6)
- RAB7A (RAB7A, member RAS oncogene family)
- IFITM1 (interferon induced transmembrane protein 1)
- RPS23 (ribosomal protein S23)
- RPS27 (ribosomal protein S27)
- ISG15 (ISG15 ubiquitin like modifier)
- RPL19 (ribosomal protein L19)
- KCNMA1 (potassium calcium-activated channel subfamily M alpha 1)
- ANKRD11 (ankyrin repeat domain 11)
- ZSWIM6 (zinc finger SWIM-type containing 6)
- DDX60L (DExD/H-box 60 like)
- IFI6 (interferon alpha inducible protein 6)
- VCL (vinculin)
- HNRNPH1 (heterogeneous nuclear ribonucleoprotein H1)
- PRKCE (protein kinase C epsilon)
- COL5A2 (collagen type V alpha 2 chain)
- SEMA3C (semaphorin 3C)
- ABTB2 (ankyrin repeat and BTB domain containing 2)
- CSMD3 (CUB and Sushi multiple domains 3)
- HDAC9 (histone deacetylase 9)
- RPS27A (ribosomal protein S27a)
- DPYD (dihydropyrimidine dehydrogenase)
- PMP22 (peripheral myelin protein 22)
- RFC3 (replication factor C subunit 3)
- WSB1 (WD repeat and SOCS box containing 1)
- DNAH14 (dynein axonemal heavy chain 14)
- H1-0 (H1.0 linker histone)
- RPL11 (ribosomal protein L11)
- FUS (FUS DNA/RNA binding protein)
- SDK1 (sidekick cell adhesion molecule 1)
- RPS17 (ribosomal protein S17)
- DENND1A (DENN domain containing 1A)
- RPS20 (ribosomal protein S20)
- BCKDHB (branched chain keto acid dehydrogenase E1 subunit beta)
- PDE10A (phosphodiesterase 10A)
- DNER (delta/notch like EGF repeat containing)
- SLC38A1 (solute carrier family 38 member 1)
- GNB1 (G protein subunit beta 1)
- RPL9 (ribosomal protein L9)
- HMGB1 (high mobility group box 1)
- RPS28 (ribosomal protein S28)
- SLCO1B3-SLCO1B7 (SLCO1B3-SLCO1B7 readthrough)
- RPS14 (ribosomal protein S14)
- MGAT5 (alpha-1,6-mannosylglycoprotein 6-beta-N-acetylglucosaminyltransferase)
- FTH1 (ferritin heavy chain 1)

Gene set: Dihydroartemisinin_MIA PaCa-2
Dihydroartemisinin perturbation in MIA PaCa-2 cell line (Tahoe Therapeutics)
